# CRCGN009_HEPG2_24H:C22

Organism: Homo sapiens
Source: Harmonizome dataset Carcinogenome Chemical Perturbation Carcinogenicity Signatures
Set type: small molecule perturbation
Association: gene-small molecule perturbation associations by differential expression of gene following small molecule perturbation
Measurement: gene expression by L1000 assay

mitoxantrone 2.5 um perturbation at 24 h in HEPG2 (Carcinogenome)

Increased expression (1000):
CDPF1, INPP1, BLCAP, POLD4, TIMP2, ABHD4, P4HA2, LRP10, DDB2, MCOLN1, BACE2, CCDC92, CTSL, H2BC12, H2BC21, CPSF4, CXCR4, FOSL1, GPC1, EGR1, NOTCH1, IGFBP3, UBE2L6, DUSP14, TUBB6,
LSR, PMAIP1, VPS28, GFOD1, TRAPPC6A, TERF2IP, GNAI1, MVP, MMP2, GADD45A, TNIP1, C2CD2L, ZFP36, ADGRG1, MICALL1, MAP7, CGRRF1, TENT4A, LGMN, PLA2G15, PRKCQ, STX4, LRPAP1, PPP1R13B, PLK3,
TBPL1, CEBPZ, KLHL21, CTSD, EDN1, DFFA, DNAJB2, DYRK3, SOX2, DUSP6, SGCB, RFNG, GPR87, PIGT, GRN, TSC22D3, RALGDS, ITFG1, SOCS2, IFNAR1, TESK1, KHDC4, SMAD3, PLA2G4A, ETS1,
PRKX, TIGAR, UBE2A, BAX, RNF25, ZNF557, FOXJ3, TXNL4B, IL4R, ADO, PSMB10, GABRE, BECN1, GHR, PPIE, YPEL5, SNAI2, PIK3CA, UBE2Q1, TMEM59, IL1B, ARPC2, S100A13, CCL2, SLCO3A1,
TOR1A, RPL10A, H1-2, RBM15B, PHLDA3, CIAO3, RBM41, SESN1, TEX14, BAMBI, ZC3H12A, ASCC3, FOXO4, PTK2B, MAF, ARL4C, SCPEP1, MYLIP, PMM2, SQOR, HSPB1, ARID5B, RIPK1, SERINC1, RAB21,
H2AC25, PI4K2A, GNG11, CAB39, FUT1, IER3, AIRIM, CCNA1, SNIP1, ERCC5, FASTKD5, PXDC1, H2AC19, INPP4B, CDIP1, HSPBAP1, NPDC1, HSPA1A, RND3, TIMM22, DUSP11, DDR1, CORO1A, EPN2, TSPYL2,
NGRN, PERP, ACKR3, RAI14, WLS, DPH2, KHDC1L, PROCR, PIK3R3, P4HTM, MTCH1, NUP58, IKBKE, USP7, CSNK1E, TGFB1I1, HLA-E, ANKRA2, RBM22, PPP1R13L, ROBO3, RNF139, HSPA1B, CFLAR, PTPRE,
H2AC6, ZSCAN26, THSD1, ALAS1, ZNF79, MAD2L1BP, CLIP4, ABCG1, BCAS2, ICAM5, CD9, CSRNP2, JAG2, EMC3, EED, MAP7D1, MAFF, MAPK8, STK10, MMP24OS, PRKCD, ABCB6, BAK1, JUN, FAU,
SLC29A3, LIN37, CYB561, UBQLN2, ANXA8L1, EPAS1, GMFG, DGKA, CD52, PHLDA2, CAMK1D, MMAB, EDN2, SLFN12, MINDY1, TPBG, FABP2, IER5, RALB, LYN, H2AC7, DSE, TMEM212, RSF1, LCN2,
CAB39L, TRIM11, PPL, KLF4, FRS2, TMC7, ZBTB43, SCD5, COL7A1, DNASE1L1, ZNF394, OSER1, TRIAP1, DNAJA2, TRIB1, SRP14, TNFSF9, LYRM2, YIPF3, CDKL3, DAPP1, TRIM22, CNIH4, TNFAIP8L2-SCNM1, HPSE,
TOMM34, MARCHF2, HECTD3, ATF3, TMSB10, CSNK1G1, LPAR3, TREM2, PPP1R14D, HTRA1, TCF15, CALHM2, ZNF34, RRS1, CBR1, ATG12, CHAC1, SCN4A, ROM1, PAF1, CDC42EP3, SRI, EPS8L2, ELOB, PLP2,
GNG12, PDCD10, NIT1, RIN1, ANO2, ZMAT3, MRC1, GOLT1B, SYNPO, CCNT1, SLC27A3, ZNF195, LOC127933115, ADRB2, CASP2, EEF1B2, POLR1D, CYP4F11, TIPARP, ADAM17, RTF2, KRT32, FAM246A, SCHIP1, GNL1,
GALR1, ISCU, MOSPD1, EMSY, FZD1, RBM48, LRRC8E, RGL2, CTTN, TRIM38, NTAN1, RUSC2, HPCAL4, AIPL1, CPLX3, SPINT1, RPRM, PHF1, ZNF362, GSDME, PDE6A, ARMCX5-GPRASP2, SPSB1, COL4A6, SERTAD3,
FGFR2, ACTR8, WASHC5, NVL, ATG2A, RAC2, TRIM8, NDRG1, NT5E, ZKSCAN4, SHC1, UFM1, ELL2, EMC7, PPM1D, OSBPL2, LY6G5C, NAB2, BFSP1, ACVR2A, SNX13, NCF2, BTG3, RAB38, TAF2,
TEAD3, GPR45, ATMIN, CXXC4, FZD10, ABCA1, PTPN7, KDM5A, GJB5, WDR44, SV2A, HDAC7, CCRL2, NDUFS5, ACYP2, ASB1, ID2, SOX15, SH3BP5, NME8, TUBG2, DKK3, PTPN4, TES, SUPV3L1,
ABCC1, MOCS1, SMIM40, PAFAH2, ZNF440, TNFSF12, MYCL, HDGFL3, HLA-B, CPM, XPC, ZBTB48, BAG3, NOPCHAP1, TM2D3, HOXD1, RPL4, SYF2, H2BC4, TIMP1, ZNF322, E4F1, TP63, MUC13, MXI1,
GBX2, SNX7, GNAT1, SLC30A1, TDP2, STYK1, CDH22, PTHLH, TFAP2A, SFXN3, CRX, CIRSR, F11R, KANK3, CAVIN1, TDRD3, VEZT, MAN2B1, PLEKHF1, HSD3B2, TRIM13, CES2, PSG5, SRSF4, XRCC2,
TRIM62, STK16, ULK1, TCEA2, THAP10, PSMB8, EHD2, DGKB, DRD1, PCK1, PNRC1, GOLGA8F, CHIC2, CD55, RAI2, RRAGC, COX7A2, BRD2, OSTF1, CRMP1, NIPAL3, FOXF2, VPS11, TACR2, MYL6,
ARC, ADGRF1, UNC13A, CLCA4, ERVMER34-1, ARHGAP25, NR5A1, BEX4, GTF2B, MSI1, APOBR, ADAM30, RTN2, APH1B, GPATCH2L, GABARAPL1, TBX5, ITGA5, RASGRP3, ARAP3, RGCC, NSUN3, ZNF500, PIK3IP1, FCMR,
LPCAT4, TUFT1, KRT17, PDLIM7, DDX5, CDKN2AIP, TRIM21, TLR3, FAM32A, SH2D3A, TUBA4A, HAUS2, MYNN, DENND1B, CNPY4, HTR2C, TRIT1, ATP6V1E1, FOS, HECA, RSL1D1, OGA, CTNND1, SPI1, CUL3,
ADAMTSL2, TASL, MBTD1, ULBP2, DUSP2, ITPKC, HEBP1, CAP1, SYNPO2, BBC3, KIAA1614, CACNA1C, TMEM156, PLA2G4C, FABP4, ROGDI, EGFR, TAF1C, CTNNAL1, CDX2, SERINC3, FDXR, MRPL33, PLEKHA1, CLEC1B,
SETD1A, LMBRD1, KLRG1, NKX3-1, TRAPPC14, KRT86, RPS8, HOXD9, PRSS21, CD200R1, NKRF, SARAF, FUCA1, ANGPTL2, CEBPD, WDR83OS, TMEM140, TSPAN3, SLC8B1, KDM6B, ARMCX4, HLA-C, MACO1, ANXA11, TMA7,
LOC124900275, GNL2, SMURF1, TP53, CCL3L3, PTPRK, PTMS, DOK7, AEN, CAPN1, EIF3L, SORBS3, LOC102724023, PPCS, BEST2, TENM1, DEGS1, CHMP1B, PI3, MID2, CD37, WNT11, DDX27, SPEG, PARP11,
UBN1, NHLH2, PHF20L1, KIFC3, JCAD, PLCH2, SIRPA, TWF2, RPF1, USP27X, ZNF821, MDM2, RTL8A, YIPF5, HRK, TBXA2R, FKBPL, PDE5A, S100A11, HLA-A, PLA2G7, SYP, FASLG, C5AR2, DCTN6,
ZNF611, HTR1E, SEMA3F, PTPN6, FGF12, MOCS3, GDI1, PTPRF, CLCA1, PARP6, KCTD17, ZNF263, IKZF4, RNF122, HSPB3, MAP1LC3C, LITAF, MON1B, MSLN, DOCK5, CRIPT, HUNK, RBBP6, OXSR1, PTPRS,
COLEC10, TAOK1, PSG4, TRPM4, DBNDD2, CYP11B2, DNTTIP2, DIPK2B, SUN1, GRB7, MLLT11, MGRN1, H2BC11, MSR1, SPIN2A, UST, AVPI1, DCAF4, POLH, WRNIP1, HES2, CA4, TP53I3, BTG1, SCGB2A1,
THSD4, BASP1, IQCC, EN1, SAMD14, IFI16, HERC6, ASB8, CCDC28A, MMRN2, KIR3DL2, MAN2C1, JOSD1, QRICH1, LAP3, HOXD3, EIF4A2, NHERF2, GABRD, DIP2A, ATP8B1, PCDH8, CHMP5, DYRK1B, CCDC71,
MICA, LMO3, FAABTP, RHBDF1, SLC4A3, CHRM2, UPK3B, RNASE7, TUSC3, KIAA0408, ZNF7, PORCN, EXT1, PMCH, ASTE1, CHST5, ADGRD2, WDR73, PSTPIP2, ST18, TGFB3, ADAM15, ALDH1A3, TYROBP, RIPPLY2-CYB5R4,
DAGLA, MKNK1, ZNF804A, GPNMB, NTF3, GTPBP8, RAP1B, FBXL18, DDRGK1, ESR2, PIP5K1A, VSX1, DHX32, GPSM3, KDM5C, UBXN1, SLC15A3, TOE1, SPATA7, ZNF35, METTL25B, DHRS3, GIPC1, YRDC, CAMSAP2,
H2BC9, FANCE, OSGIN1, RBBP5, WBP4, ACTL8, SLC30A4, KLF5, DIS3, VPS9D1, GAS6, GTF2F1, REL, BNC1, H2BC14, ODR4, MYL12B, LOC102723713, MEGF6, TP53BP2, PABPC3, EPHA3, OPTN, UVRAG, MAPK13,
SLC50A1, ARHGAP22, MAMLD1, MAU2, AICDA, SIGLEC6, GJA8, DERL1, F8, SHROOM2, EFNA3, PPRC1, TNFRSF12A, UNC45A, DCTN5, TSHZ2, NADSYN1, ADNP, KIR3DL1, AOC2, SERPINB2, PRAMEF10, PRDM9, EDN3, UTP25,
DDX47, WDR26, NFKBIE, IQSEC2, TCIRG1, MSRA, PPARD, EIF1B, KRT5, KLHL20, DNAJB5, CST8, AP3B2, PGF, DCSTAMP, CYBRD1, ARHGAP17, SGSH, GNAT2, IL26, UBXN7, RIN2, HLA-DMA, GPRC5D, COX6A1,
FST, ZNF14, HPCAL1, KLHL36, DLK2, IER2, HPS6, PTPN1, SKIL, MS4A4A, ZFR2, RGPD8, EML2, PSG6, FRRS1L, GCC1, LRP1B, MBD5, DOHH, STBD1, CYFIP1, KCNS3, MIDEAS, KDR, H2BC17,
CHRNA10, MMP9, ARHGEF4, TRIM49D2, CRELD1, CAMTA2, HCFC2, KCNA10, CEBPE, ZNF334, PLEC, TEP1, RNF13, ARHGEF9, SP100, EFCAB14, HLX, NFATC2IP, GADD45B, KRT6A, TARS2, STON1, BORCS8, KCTD13, ETV6,
ELF4, PEDS1, PLEKHO2, COL17A1, PSG7, DMPK, TPM2, CKMT1A, PRKG2, HTR6, TRIM39-RPP21, PTGS2, MUC2, GBA1, OLFM4, OFD1, CSNK1G3, PDE9A, MYO5A, SAMD9, SLC12A6, MEIS1, WFS1, TNFRSF13B, AMOTL2,
PCGF1, PPIB, ARPC4-TTLL3, PARP8, GPR75, SCRN3, TSPAN12, EIF3E, CAPN5, NHLH1, ZFHX3, FAM90A1, ELMO2, H2BC3, RPS6KA5, SLC10A3, CALCOCO1, PRKAA1, CALCRL, EEF1AKMT4-ECE2, UBA52, SLC35F6, CRBN, CCNL1, PEA15,
CHP2, MS4A12, RNF19A, SLC17A4, ZKSCAN2, KCNIP2, CALM3, GTF2H3, CCDC90B, PGM5, CFAP20, MUC3B, CDKN2B, TIMM50, SLC7A10, ZNF337, ZNF75D, ADAMDEC1, LHB, CEL, EPHA7, TP53AIP1, GDAP2, PPWD1, FOXD1,
BDKRB1, GEMIN8, ZNF224, NCR2, GLT8D2, CARD14, LHCGR, USP47, NCAN, MAP1LC3B, PPM1E, TAS2R3, CTF1, AMIGO2, SNAPC2, KIR3DL3, SCN3A, ADAM2, CCR6, NFKBIL1, PDK2, PXDN, GPR12, IL11, IRX4,
CLIC5, ZNF250, MAPRE3, ALX3, DMWD, NPTX2, CCDC144A, DNAJC28, PSMD7, PFKFB2, KCNJ5, FGF7, LRRC41, FAM13B, RPS27L, CDC42EP1, METTL22, EIF6, EFNA1, EFNB1, SAA2, FBXO28, TBC1D15, NGF, ATP1B1,
VAV1, ELP3, CCNJL, GBP2, PACSIN1, STEEP1, TNFSF14, ATF6, RPS6KA1, H2BC5, GM2A, RNFT1-DT, GNGT1, ACE, IL17RA, KDM6A, ZSCAN9, THRAP3, PRSS12, PRRG2, KCNAB1, SREK1IP1, VAX2, TBX1, GCNT4

Decreased expression (763):
MELK, PYCR1, PLEKHJ1, PCBD1, ETFB, POLE2, HMGA2, RPIA, PARP1, LBR, PSMG1, PLK1, TCTN1, MYC, B4GAT1, PCCB, MRPS2, LSM6, FGFR4, CDC20, HACD3, GET1, TCERG1, LPGAT1, CCNA2,
CNDP2, MYBL2, EIF4EBP1, TIMM9, PSRC1, SCCPDH, LDHD, ENOPH1, MRPL12, NIPSNAP1, SLC25A13, POLR2I, CDK4, LOC124907782, PGM1, SUV39H1, RPS4Y1, LYPLA1, G3BP1, UGDH, AARS1, SLC35F2, RUVBL1, ZW10, NCK2,
TATDN2, ISOC1, STMN1, IDH1, BLMH, CEBPA, SOAT2, STUB1, TOP2A, PECR, PAFAH1B3, ANXA7, NT5DC2, AKR7A2, PKIG, NNT, ZNF586, PHGDH, POLR1A, NUP85, CHEK2, HMGCS1, LAGE3, RBM14-RBM4, TRAK2,
DHX29, FDFT1, CDK1, EPB41L2, AMDHD2, CHAF1B, CHEK1, TRAPPC3, IFRD2, HEATR1, PXMP2, SACM1L, IARS2, DCK, PAICS, ERBB2, SLC2A6, SPC25, DCTD, GLOD4, XPNPEP1, EPRS1, PYGL, PSME1, CLIC4,
ITGAE, PCK2, DAG1, NUP133, MAP3K4, TM9SF3, ABCE1, MRPL19, TACC3, MSH6, NUDCD3, HS2ST1, PMPCA, TMEM97, TFDP1, POLA1, PLS1, XPO1, NUP93, ACOD1, TIMELESS, MTA1, PCYT2, ST6GALNAC2, MIS18A,
AGMAT, GCAT, MCM5, CDKN3, POLD1, AURKA, STOML2, SRMS, DLGAP5, IMPA2, DONSON, GFUS, HMMR, PFAS, RFC2, SKIC8, SORD, YKT6, SPDEF, KIF15, CDK6, SLC5A6, SPAG4, NENF, RRP1B,
UROS, ANKRD17, CDCA3, WDR18, PRPF4, TPX2, CLTC, CDC6, FKBP3, AFG3L2, CCT7, IDE, LYZ, DTYMK, KIF4A, TPM1, TLCD3A, GCSH, XPOT, NRIP1, MAD2L1, PCDHB11, HNRNPA2B1, PROS1, APOH,
RUVBL2, ICAM3, ELAVL1, KDELR2, BTBD2, ABL1, DAZAP1, TRIP13, DEPDC1, MPHOSPH9, EMC9, SEPHS1, BCL7B, NCAPH, LSM7, UBAC1, MCM10, CHPT1, BIRC5, DCPS, AHSG, PTGES3, ASF1B, ANAPC1, NUP37,
RHOT1, UCHL5, ENDOG, BIRC2, SERPINC1, SNRPA, CEP83, SLC37A4, LOC102724652, PHKB, WDR77, NELFB, LTF, ALG6, CADPS2, QDPR, SEC16A, PUS1, PEBP1, TMPO, HSD17B10, APOM, TIPIN, LARP1, PPM1H,
SAA4, TRIB3, PEG10, GALK1, DHFR, NARS1, ASPSCR1, MPZL1, RGN, MRPS16, DHRS11, UNG, HNRNPM, TRIM28, ICMT, COPZ1, U2SURP, POLE, DNM1L, SPAG5, TMEM123, DNPH1, PEPD, HSPBP1, TTC27,
TMED10, CCNB2, OIP5, COPS7A, LRRC20, MTHFD1, HAT1, CHAF1A, PIERCE1, GOLPH3, POLA2, PCM1, LMNB1, RAB15, YIF1A, PACSIN2, NEK4, ATP5MC1, ASGR1, SEC61A1, TBC1D10C, PIGN, DNMT3B, APOA2, KIF14,
SDF2L1, LAS1L, MRPL23, SLC27A5, TIMM13, NUP43, DCXR, VASH2, HMOX1, RPS6KC1, GPHN, MAGED1, USP6NL, SMC4, GLRX5, PAH, PLK4, ETNK2, DHRS4, ATP7B, NFIL3, ACYP1, CCT6A, FECH, NCAPG2,
BAHCC1, FAHD2A, EIF3B, PRKDC, CENPA, GPS1, KIF11, APOC3, APOO, UTP20, NUP210, ALDOC, NCK1, PBK, WRAP53, CDKN1B, APPL1, FBXO5, CENPX, RAB20, SLC25A10, SIGMAR1, ACOX2, UBE2C, SMARCC1,
SKA1, SMCHD1, HBG1, SRSF9, GOLGA3, UBE2L3, LIME1, TMX1, IFT81, DDX10, SIAH2, MRPL42, ANP32E, SNX10, ITIH2, ARL6IP4, PRUNE1, CDT1, GAMT, PAXIP1, LYSET, PDS5A, AURKB, ZNF106, ALDH1A1,
COQ2, R3HDM2, MTG1, CARMIL1, NFE2, NME4, GTPBP6, TUBG1, EGF, AMBP, ARHGEF10L, CLN6, SATB1, UGT2B28, CBX3, TK1, DARS2, MLLT10, SORL1, ALAD, TMA16, DHCR7, PPIP5K2, QPRT, HBZ,
APEH, USP22, LOC102724594, TMEM147, SLC19A2, MDN1, ANAPC5, TIA1, PACSIN3, FIRRM, TMEM109, THAP11, RAI1, MRPL3, BNIP3, GINS2, SNX17, MSH2, HNRNPA3, GNE, SELE, SGTA, DHRS2, CDC45, MRPL16,
LARS1, RIOX1, POP5, HKDC1, PMS1, PES1, PRMT3, PCDHGA3, PSPH, BLTP3B, MED22, DBF4, CENPM, RITA1, UBE3C, PTBP1, ENTR1, SELL, DFFB, FCN1, UBE2S, COQ3, HNRNPD, SRSF3, NEK2,
AIMP1, DDX46, SIPA1L1, YWHAH, MUC7, GMDS, CCS, SERPINF1, HDAC6, GATM, GAS2, EXO1, RNF130, CERK, PARPBP, AP1AR, RTN3, ACAA1, MARCKSL1, SULT2A1, CENPS-CORT, KIAA0586, MCM7, DHTKD1, RACGAP1,
KIF18B, TTF2, TOP2B, MTTP, SMARCA4, UBR7, MTCH2, TAF15, VCAN, TEDC2, MYO5C, HSPD1, MRPS30, PSMA3, CPOX, SLC25A11, MEX3D, COLGALT1, TM9SF2, RMI1, TIMM17B, RTRAF, VRK2, ACOT2, MAN1A1,
PSAT1, SLC17A9, SNRNP25, UXT, ADI1, PRPS2, KIF13B, CLTA, C1GALT1, TESC, MBNL3, F7, PIMREG, KHK, PRH1, LRBA, LSM4, AK4, NBAS, RDH11, RBBP8, GMPPA, HNRNPDL, EML4, GLB1L2,
TBX2, RNF38, BBOF1, ALDH4A1, CARS2, VAPA, HBQ1, DCPH1, CLDN10, AGL, SCARB1, GUF1, PIP5K1B, ECHS1, CHMP4B, RBBP4, S100A12, XRCC6, DNMT1, ZMYM4, PHYH, MCM4, FXN, UCK2, ANGPTL8,
AMT, APOA1, MRPS17, PGAM4, MRS2, ATAD3A, USP13, ANKRD27, ANAPC15, UBE2M, SYNE2, CDC73, TDP1, TBC1D16, MRPL24, COBL, KIF20B, HEATR3, CERS1, DDAH1, NPM3, CLUH, THOP1, PRODH, FAM216A,
GEMIN2, PUM2, SLC25A40, RBM6, ELP4, HADH, NUDT1, GGH, FGA, VTA1, PKLR, APTX, HLA-DRB4, COQ4, CPVL, MPST, HMGN1, TBC1D5, MAT2A, LTN1, VRK1, FGG, SERPIND1, SERPINF2, TMEM50A,
RSAD1, PRMT1, DYNC1H1, CAMKK2, TSEN34, COASY, POLD2, RFC3, RPRD1A, RAMP3, ERO1A, AHCYL1, DLAT, ELOVL2, MAP4K4, FXYD2, RPH3A, NASP, RTCB, CSTF3, LRIG1, GSTM5, AIFM1, IGF2BP2, PPM1F,
ASRGL1, FBF1, ZNF217, BLTP2, MOCS2, HNRNPF, APOB, YTHDF1, SF3A1, METTL4, RNF144A, ZNF587B, ALDH8A1, PRSS2, ODF2, SLC2A2, HSD17B11, ERP29, TRMT5, SYNGR3, FEN1, STRA6, DPM2, EPHX2, ECT2,
SIRT3, ADD1, SHMT1, RSU1, BCKDHB, VCAM1, ASGR2, RABEPK, AGPS, NUS1, SLC66A2, ERCC6L, BRD3, CPB2, LTBP1, RFC4, SAP130, SUZ12, AQP5, SLC4A1, NDC1, STAP2, LYPLA1-TCEA1, SERPINA7, DMAC2L,
SEC23IP, OXSM, ASAH1, LOC102724560, NDUFS7, GATD3, ALG3, GCA, VDAC3, PLCXD1, SNF8, NANOS3, ACO1, PRPSAP1, SLC25A20, VGLL4, SOBP, SOAT1, MYBPC1, IFT56, SERPINA6, FBXO7, NSD2, SSNA1, PHKA1,
NMI, GNG7, HPD, GPN3, ADISSP, FAAP100, DET1, CEP43, DHRS7, C5, TYR, E2F5, SMARCB1, SLC38A10, PPP1R26, RAB7A, YLPM1, ADD3, PUS7, MAGOHB, IQSEC1, MNAT1, SHCBP1, NUDT3, HMGCR,
QTRT1, MSMO1, ZMYM1, PRR5, PRPF31, CCDC88A, LARS2, ST13, NDUFAF1, PDSS1, CER1, FAM193A, VDAC1, KIF18A, PIP4K2A, SEH1L, KCTD11, GNPDA1, PHB1, ACTA1, PIPOX, HNRNPR, EIF4E, SEC23A, PDZK1,
SMYD5, CENPE, SRSF2, TMEM38B, WASF3, FARP1, ORM2, WDR7, RPA3, CCDC86, ISLR, KIF22, STYXL1, TBC1D22A, SLC31A1, BLM, IMPDH1, AKR7A3, ASPM, PHLPP1, PYCR3, HACD2, EIF2D, GK, DUSP9,
NDC80, PPP2R3C, PAQR4, COL6A3, CRLF3, IPO5, SLIRP, LCN1, LSM2, ADAM10, AHSA1, MCAT, SPECC1L
